Goserelin
Homo sapiens, Enrichr library LINCS L1000 Chem Pert Consensus Sigs

Set type: genes differentially expressed after treatment with a drug or compound
Resource: https://maayanlab.cloud/sigcom-lincs/#/Download

Up-regulated or higher (248):
CLTC, PFN1, CDC20, CREB1, CHRDL1, GSE1, TTN, RAB8A, UAP1, SELENBP1, BAG2, AK1, FABP5, HPR, EMC9, SORBS2, HMGN2, OLFM1, PTMA, TFF1, ACKR1, CCNF, RTN1, ZDHHC13, MAGEA3,
ZBTB20, GOLGA8H, GYS1, NBEA, HPGD, CHD9, ARPC1B, MAGEA12, RAI2, FXYD6, COL14A1, BPIFA1, TCF4, SRD5A1, NRIP1, SIX1, PCOLCE2, LBP, UQCRFS1, CKB, DIXDC1, PRDX4, CTSC, NVL, ELAVL4,
INA, C7, PGAM1, TFR2, IRF4, FHL1, IL13RA2, FMO3, SCGB2A2, PRDX2, LSM7, CCL19, RBP1, TGM2, ASPN, CP, FIS1, TWSG1, ACACB, SERPINF1, SVIL, SEMA4C, PFDN4, ASL, BCHE,
GATA2, PSME4, HMGB2, CHGB, F12, TPSB2, BCAP29, SNX7, MAOA, TXNDC9, PUS7, NPTN, GNA14, VAPA, PLCB4, ADIPOQ, ID1, DPT, ACTG2, PLEKHJ1, TMPO, DES, SNRPG, GYG1, SCG3,
PLCB3, NCAM1, PRKACB, ACTC1, IMPACT, PLN, ANGPT1, GAL, CYP2C8, KRT19, ZBTB10, PDLIM5, C1R, SCNN1A, WDR7, ORM1, MAGI2, HMGCS1, ING3, FXYD3, MAGEA6, NSG1, PCNA, SORD, STEAP3,
JARID2, RNF138, CCDC86, PWP1, REEP1, NR2F6, WFDC1, FRZB, ISOC1, CTPS1, FAM3C, YTHDF1, SLC27A3, RPA3, CHGA, CNN1, CASD1, AEBP1, NR2F2, GNAS, ACTA1, PROM1, GPM6B, TMED2, STK26,
KCNQ2, PRG2, CLDN3, HSD17B6, DLC1, SCG2, PCGF3, DEGS1, DUT, FCER1A, TSPAN1, IFT74, TFF3, FXYD1, SP3, MBP, ADH1C, INSM1, CD200, LTF, TBCB, ITIH1, FABP4, GSTA1, HOXC10,
XYLT1, SUPV3L1, MGP, BARD1, LMNB2, SLC6A15, CCL21, NFASC, ADH1B, SNX4, CSRP1, AGR2, SETBP1, U2AF1, ESR1, MPDZ, NFATC3, ACAT1, NPR3, NR4A2, AKR1C2, PLIN1, MAOB, RAC1, PXMP2,
KDM5D, PAPSS2, PPP1R1A, SLC5A6, EXOSC4, EGLN3, MYH11, GOLM1, CHFR, CXCL13, PAFAH1B1, DEFA4, CDK2AP1, PPP2R1B, IDO1, GNAI1, TMEM45A, CAVIN3, TLK2, PRUNE2, PRC1, GRWD1, SCGB2A1, MFAP4, CCDC81,
ADGRG2, SMIM7, CBFB, RCAN2, RARRES2, DEFB1, MATN2, STX1A, ESRP2, VPS4B, GINS2, THBS4, IGF1, SLC25A24, HNRNPD, SYT1, PPA2, TPSAB1, SKP2, TRIAP1, ACAA2, APMAP, MAMLD1

Down-regulated or lower (246):
ABCC3, ABCC5, ABCG2, ACAA1, ACSF2, ACTN1, ADD3, ALOX15B, ANPEP, ANXA1, AOC1, APOC1, AREG, ARHGAP32, ARL8B, ATF3, ATP6V1C1, ATP6V1D, BASP1, BCL2A1, CA2, CALCOCO1, CALCOCO2, CALM3, CAMK2N1,
CANX, CCNB2, CD46, CD55, CDK5RAP3, CHST15, CIAO3, CLCN7, CLIC4, CLIC5, CMPK1, COL11A1, COL5A2, CPM, CSTA, CTNNB1, CTSH, CXCL8, CYBB, DDIT3, DDIT4, DDX10, DDX21, DEPP1, DHRS2,
DHRS3, DMD, DNAJA1, DNAJA3, DOCK9, DOK5, DPP4, DRAM1, DTX4, EEF1AKMT3, EIF2S3, EIF3D, EIF5A, ELOVL5, EMC3, EMP1, ERGIC3, EVI2A, F13A1, FCGBP, FCGRT, FN1, FOSL2, FOXD1, FPR1,
FTH1, FXYD5, FYB1, GABRE, GCNT3, GJA1, GLA, GLUL, GMPR2, GNG11, GNS, GPRC5A, GPRC5B, GRB7, GSDME, HACD3, HEPH, HERPUD1, HEXB, HMGA1, HMOX1, HOMER3, HSPA1A, HSPA6, HSPA8,
HSPH1, IGBP1, IPO13, IRS2, ITM2A, ITPKB, KCNJ2, KDELR3, KLK10, KLK11, KLK5, KLK6, KLK7, KLK8, KRT14, KRT23, LAMB3, LAMP3, LCN2, LDHB, LEF1, LGALS3, LGR5, LHFPL2, LMO2,
LOX, LOXL2, LRRFIP1, LTBP3, MBOAT7, MDK, MICB, MKNK1, MMD, MME, MMP1, MNDA, MOSPD1, MRPS16, MS4A4A, MSLN, MYBL1, MYOF, NDP, NDRG1, NEU1, NFIL3, NID2, NPC2, NQO1,
NR3C1, NRGN, NRN1, NSA2, NSDHL, NSFL1C, NT5E, NTRK2, NTS, OGT, OSBPL3, OXA1L, PDZK1IP1, PELI1, PGGHG, PI3, PILRB, PLAU, PLIN2, PLIN3, PRKCH, PRRG1, PSAP, PSEN1, PTX3,
QPCT, RAB11FIP1, RALB, RARRES1, RASSF2, RBM47, REG1A, RGCC, RNASE1, RNASE6, RRS1, RSAD1, RSL1D1, S100A9, SAT1, SCD, SERPINA1, SERPINB2, SGK1, SH3YL1, SHB, SIRPA, SLC1A1, SLC1A3, SLC2A5,
SLC39A4, SLC3A2, SLC48A1, SLC7A1, SLC7A11, SLC7A7, SLC7A8, SMARCD3, SMOX, SNAP23, SOD2, SORL1, SOX9, SPARC, SQSTM1, SRC, STAG3, STC2, STX7, SULT1C2, TACSTD2, TBC1D8, TBX3, TBXAS1, TFRC,
TIMM9, TKT, TNFSF4, TPST2, TREM1, TRIM2, TUBB2A, UBE2B, UCHL1, UNC13B, UPP1, UQCRH, VGLL4, VNN1, VSIG4, VSNL1, WBP2, YPEL5, ZFAND1, ZNF185, ZNF395
